# CPC002 HA1E 6H-wortmannin-10.0

Organism: Homo sapiens
Source: Enrichr library LINCS L1000 Chem Pert
Set type: genes differentially expressed after treatment with a drug or compound
Resource: https://clue.io/

Up-regulated or higher (124):
ABI2, ACAD8, ACTG1, ADAM28, ADAMTS7, ADARB1, ADCYAP1, ADIPOR2, ADM, AGK, AGRN, AKAP13, ALDH1A3, ALG12, AMDHD2, ANXA2P1, ANXA2P2, AP2S1, APOBR, ARHGAP33, ATF2, ATF4, ATP2C1, AZGP1, BCKDK,
BCL10, C2orf68, C2orf72, CA4, CACTIN, CALU, CAPN10, CASC3, CASP6, CCNA2, CCR3, CD33, CD3E, CD6, CDC45, CDV3, CEP76, CETN1, CFH, CGGBP1, CGREF1, CHRNG, CLEC4A, CNKSR1, CNOT3,
COL1A1, COL4A3, COLQ, COMMD4, CTSB, DCAF6, DDR2, DENND3, DENR, DHRS12, DHX9, DKFZP434A062, DNAH6, EHD2, ENTREP3, EPHA3, ERG, EXT1, FBLN1, FOSL2, GAR1, GBE1, GNAI3, GNLY, GPC1,
GPR161, GRIK1, HBB, HDAC6, HK1, HTRA2, HTT, IFI44L, IL27RA, ILK, INPP5D, IQGAP1, KIF1C, KLHL9, LDB1, LILRB3, MAMLD1, MTCL1, NIPSNAP1, NOTCH2, NPHP4, NR4A3, NRXN3, NUP62, OAZ2,
OSGIN1, PDE4DIP, PGAM1, PPARG, PPFIBP2, PRDM5, PSMB1, PSMD9, PTK2B, PTMA, RHO, RPS6KB1, RSU1, SMC1A, SPAG7, ST8SIA3, STK38, TCF12, TP53BP1, TRAPPC10, TRIM13, TSSK2, UBE2C, URI1

Down-regulated or lower (92):
BMP3 H4C4 GBA3 ASS1 HLA-DMA EXOC2 ARHGAP25 EED DKC1 COX7C NFIB NPC1 NRF1 AOC2 BUB1B HAUS7 LPGAT1 SSBP2 ADH5 ATP6V0E1 AGFG2 HLA-DRA BAHD1 ANKRD1 CCNF
CAPRIN2 RAI14 NFATC4 RGS2 CEP135 HCG4 CLASP2 IL16 KLHL21 DSG2 BATF TPT1 ATP2B3 ZNHIT2 ABL1 ABCA5 AHNAK C6orf62 ANXA11 FKBP4 NAXD GABRE CCDC85C MAP4K4 NPR2
DRAM1 NRG1 CNIH1 GARS1 EVA1B ARL2BP ALG6 GRM2 ELP5 GP2 BZW1 FIRRM GNAS GM2A DDX6 HOMER2 C2 AMOT CHI3L2 REX1BD KLHL35 PPP6R1 ADAM3A EIF2S2 CCPG1
ATP2B4 CASQ2 GUCY1B1 EIF2B2 CDK7 NEU2 GNA11 CDC14B DUSP4 F3 AP3S2 ARMH3 GET1 CD28 BTF3P11 XPNPEP2 NPM1
